# GSE213588 9 V 11 TRAMETINIB HUMAN

Organism: Homo sapiens
Source: Enrichr library RummaGEO DrugPerturbations 2025
Set type: genes differentially expressed after treatment with a drug or compound
Resource: https://rummageo.com/

Up-regulated or higher (400):
ABI1, ACOT12, ACOT4, ACSS2, ACVRL1, ADRA2C, AFF3, AGO4, ALDH2, ALPL, ALS2, AMOT, ANK2, ANKFY1, ANKRD44, ANO2, APBB1, APOLD1, ARHGAP31, ARMC9, ARMCX2, ARMCX6, ASAH1, ASRGL1, ATP2B4,
ATP6V1B2, ATP6V1E2, ATP7B, ATP8B2, B4GALT4, BACE2, BCAS3, BCL11B, BHLHE41, BLCAP, BMF, BMP7, BNC2, C19orf12, C1orf21, C1QTNF5, C1R, C1S, CABLES1, CAPN11, CARMIL1, CATSPERD, CCDC171, CCDC179, CCDC8,
CCL18, CDH19, CDKN1C, CDPF1, CECR2, CELF2, CHD6, CHL1, CHSY3, CIRBP, CMTM5, CNTN1, COL15A1, CPEB2, CPM, CPNE1, CPT1A, CRABP1, CRACD, CRB1, CRYL1, CTNNB1, CTSF, CTSH, CTSK,
CTSO, CYP24A1, CYP2U1, DAPK1, DAPL1, DIPK1C, DMD, DNAAF9, DNAJA4, DNAJC4, DNASE2B, DSTYK, DUSP3, EDNRB, EOMES, EPAS1, EPG5, EPHA8, EPM2AIP1, EPS15, FAM168A, FAM174B, FAM241B, FAM50B, FAM53B,
FARP2, FBLN1, FBXO2, FBXO32, FDFT1, FLT4, FMN1, FMNL2, FMOD, FN3K, FNIP2, FOXL2, FRMD4B, FSTL1, FSTL5, FZD10, GAL3ST1, GALM, GALNT12, GALNT14, GATA4, GCNT2, GLUL, GM2A, GNPDA1,
GNPTAB, GOLGA1, GPAT4, GPM6B, GPNMB, GPR137B, GPRC5B, GRAMD2B, GREB1, GSC, GSTA1, GSTA2, GUCY2D, GYG2, H2AC19, H2AC6, H2AJ, H2BC12, H2BC21, H2BC4, H2BC5, HADHB, HDAC11, HHIPL1, HMX1,
HOXB13, HOXD9, HRH2, HSPA12A, HSPA2, HSPB2, ID2, IFI27L2, IGFBP2, IGSF3, INKA2, IP6K3, IRF4, ITPKB, JAK1, KANK1, KANK2, KAT2B, KAZN, KCNH1, KCNN2, KDM2A, KDM3A, KDM5B, KIDINS220,
KIF1A, KIF26A, KIT, KLHDC9, KRABD2, KRT17, LGALS3, LIMK2, LINGO1, LONP2, LPAR1, LPIN1, LRRN1, LYST, LZTS1, MAGED1, MAP10, MAP3K21, MATN2, MCC, MEIS1, MFSD11, MICOS10-NBL1, MITF, MMP14,
MON1B, MOSPD2, MTSS1, MTUS1, MYH10, MYO10, MYO1D, MYO5A, MYO7A, MYOC, MYOZ1, NARS2, NATD1, NBPF26, NCOA1, NECAP2, NEO1, NEU3, NIBAN1, NMU, NRG3, NYX, OGDHL, OR1E1, OR2M3,
OSBPL2, OSBPL9, OTOF, P2RX7, PAG1, PAQR8, PARD6G, PAX3, PBLD, PCDH7, PCDHGB5, PCDHGC3, PDE3B, PDE4DIP, PDE9A, PDPR, PDZRN3, PEAK1, PER3, PFKFB2, PGBD5, PHACTR1, PIGV, PIK3AP1, PIK3R3,
PIR, PLA1A, PLCD1, PLK2, PLP1, PLXNC1, PNKD, PNRC1, PPARGC1A, PPFIA1, PPFIBP2, PPP1R14A, PRAC2, PRAME, PRELP, PRG2, PRIMA1, PRKD2, PRXL2A, PTPRM, PTPRU, PTTG1IP, PXDN, PYCARD, RAB38,
RAB6B, RASL12, RASSF10, RBL2, RBM11, RCOR3, RENBP, REPS2, RGS20, RHOBTB3, RNASE1, RNF122, RNF144A, RTN2, RTP4, RXRG, SASH1, SATB1, SCD, SCIN, SCN4B, SCUBE2, SEMA5A, SEMA6A, SEMA6D,
SEPHS2, SEPTIN8, SERPINF1, SETMAR, SGCD, SGK1, SIRPA, SLC16A2, SLC18B1, SLC23A1, SLC27A3, SLC2A10, SLC38A1, SLC44A3, SLC45A2, SLC7A8, SMAD9, SMCR8, SNAI2, SNCA, SNCB, SORBS1, SORT1, SOX4, SOX6,
SPATA22, SPTBN1, SQOR, SSX5, ST6GALNAC2, STAT5A, STK32A, STX7, STXBP1, SULT1A1, SUSD5, TAF7L, TBC1D16, TBC1D2B, TBCK, TBX18, TBX2, TC2N, TDRD7, TECPR2, TFAP2A, TFAP2E, TGFBR2, THBD, TLX3,
TMCC2, TMEM140, TMEM215, TMEM26, TMEM260, TMEM272, TMEM51, TMEM59, TMEM86A, TMEM98, TNS1, TP53I3, TP53INP2, TPRG1L, TRAK2, TRIM6-TRIM34, TRPM6, TSPAN7, TWIST2, TYW2, UBXN10, UGT2B7, USF2, USP48, VANGL2,
VAT1, VPS35L, VPS53, WDFY1, WNT3, XG, XPC, XYLT1, YBX2, ZEB2, ZFP90, ZFYVE1, ZNF226, ZNF280A, ZNF350, ZNF502, ZNF532, ZNF549, ZNF558, ZNF671, ZNF717, ZNF776, ZNF875, ZNF91, ZSWIM3

Down-regulated or lower (922):
AARSD1, AATF, ABCB1, ABCB4, ABCC4, ABCF1, ABCF2, ACTN1, ACTR3B, ADAMTS1, ADAMTS15, ADAMTSL1, ADCY8, ADGRE5, ADISSP, ADO, ADORA2B, ADSL, AFAP1, AFDN, AGO2, AGPAT5, AHR, AIM2, AIMP2,
AK4, AKAP1, ALDH3A2, AMMECR1, AMOTL1, ANAPC1, ANKRD16, ANLN, ANTXR2, ARF3, ARHGAP18, ARHGAP19, ARHGAP29, ARHGAP32, ARHGEF2, ARSJ, ASB13, ASCC2, ASF1B, ASIC1, ASPHD1, ATAD2, ATAD3A, ATAD5, ATG101,
AUNIP, AURKB, AXL, B3GNT5, B3GNT7, B4GALNT4, B4GALT1, BAG1, BANF1, BAZ1B, BCAT1, BCL2, BCL7B, BIN3, BIRC5, BLM, BMS1, BRCA1, BRCA2, BRIP1, BRIX1, BUB1B, BUD13, BUD23, BZW2,
C1QBP, C3orf52, C7orf57, C9orf40, CARD10, CAVIN1, CBX2, CCAR2, CCDC138, CCDC34, CCDC51, CCDC74A, CCDC77, CCDC86, CCNB1, CCNB2, CCND1, CCT2, CCT5, CCT6A, CCZ1B, CD151, CD55, CD74, CDC25A,
CDC25C, CDC42EP1, CDC45, CDC6, CDC7, CDCA2, CDCA4, CDCA7, CDCA7L, CDH13, CDH2, CDK12, CDK14, CDK2AP1, CDK7, CDKL1, CELF1, CEMIP2, CENPB, CENPF, CENPH, CENPM, CENPS-CORT, CENPU, CENPW,
CENPX, CEP55, CEP72, CEP78, CGAS, CHAF1A, CHAF1B, CHD1L, CHEK1, CHRAC1, CHRNA5, CKAP2L, CKAP5, CKB, CKS1B, CLDN4, CLMP, CLPB, CLSPN, CMSS1, CMTM7, CMTM8, CNKSR2, CNKSR3, CNN3,
COA1, COA4, COL12A1, COL7A1, COLEC12, COPRS, COPS6, CPAP, CRACR2A, CREB5, CRISPLD2, CRKL, CS, CSE1L, CSNK2A2, CSRNP1, CSRP2, CSTF2, CTPS1, CTSC, CYB561, CYB5R2, CYB5R4, CYP27C1, DBF4,
DCAF1, DCBLD1, DCBLD2, DCLRE1B, DDX10, DDX56, DFFA, DGUOK, DHDDS, DHFR, DHRS13, DHX30, DHX34, DHX37, DHX9, DIAPH1, DIAPH3, DIS3, DIXDC1, DKC1, DLAT, DLX1, DLX5, DNAAF5, DNAJC5,
DNAJC9, DNMT1, DOCK5, DPAGT1, DPYD, DPYSL3, DRAP1, DROSHA, DSCC1, DTL, DTWD1, DTYMK, DUSP14, DUSP5, DYNC2I2, E2F1, E2F2, E2F7, E2F8, EBPL, EEF1E1, EFNB2, EGFR, EI24, EIF2AK4,
EIF3B, EIF3D, EIF4G1, EIF4H, EIF5AL1, EME1, EMG1, EML1, EN2, ENO1, EPB41L2, EPHA2, EPHB4, ERCC6L, ERLIN1, ERRFI1, ESPL1, ETS2, ETV1, ETV4, ETV5, EXO1, EXOSC2, EXOSC3, EXOSC7,
EZH2, EZR, FABP7, FAM107B, FAM133A, FAM20C, FAM3C, FAM78B, FANCA, FANCB, FANCD2, FANCI, FARSB, FBL, FDXACB1, FEN1, FGF13, FGFRL1, FHL2, FIGNL1, FKBP4, FKBP5, FLNB, FMNL3, FOSL1,
FOXC1, FOXM1, FRMD5, FSTL3, FUBP1, GALP, GART, GATA6, GDF11, GEMIN4, GEMIN5, GFPT2, GGCT, GINS1, GINS2, GINS4, GLI2, GLIPR1, GLIS3, GLRX3, GMNN, GMPPB, GNA12, GNG11, GNL3,
GPAT2, GPAT3, GPATCH4, GPR176, GPRC5A, GPSM2, GRWD1, GTF3A, GTPBP4, H2AX, HAUS8, HCN2, HDGF, HEATR1, HELLS, HILPDA, HIVEP3, HJURP, HLA-DMB, HLA-DPA1, HLA-DRA, HLA-DRB3, HMBS, HMGA1, HMGA2,
HMGB2, HMGXB4, HNRNPAB, HNRNPF, HNRNPL, HNRNPU, HOMER1, HOOK2, HOXB9, HOXC11, HOXC8, HPRT1, HRAS, HRNR, HSP90AB1, HSPD1, HTR7, HYLS1, HYOU1, ICMT, ID1, IER3, IFRD2, IGF2BP2, IGFBP6,
IL18, IL27RA, IL31RA, IMP4, IMPA2, IMPDH1, IMPDH2, INO80, IPO5, IQGAP3, IRAK1, ITGA3, ITGA4, ITGA5, ITGB3BP, ITGB8, JAG1, JPT1, JPT2, KCNB2, KCNMA1, KCNN4, KHDRBS3, KIAA1671, KIF14,
KIF15, KIF18A, KIF18B, KIF22, KIF23, KIF24, KIF2C, KIFC1, KLF5, KLHL13, KLHL23, KNL1, KNSTRN, KNTC1, KPNA2, KRT18, KRT80, KYNU, LARP4B, LDHA, LDLRAD3, LEF1, LEO1, LFNG, LGALS12,
LIMCH1, LIMK1, LMCD1, LMNB1, LMNB2, LOC102724428, LOXL2, LPL, LRIG3, LRP1B, LRP8, LRRC59, LRRC61, LRRC8D, LSM4, LSM5, LTV1, LY6K, LYAR, LYSMD2, MAD2L1, MAFK, MAGEC2, MAK16, MAP1B,
MAP3K4, MASTL, MBD4, MCM3, MCM4, MCM5, MCM6, MCM7, MCM8, MCM9, MCMBP, MELK, METTL13, MEX3A, MFSD2A, MGAM, MICAL2, MID2, MIS18A, MKI67, MLKL, MLLT11, MLLT3, MMP16, MMP2,
MNS1, MRE11, MRM2, MRPL18, MRPL36, MRPL57, MRPS24, MRPS26, MRPS5, MRTO4, MSH6, MT1A, MT1E, MT2A, MTA2, MTAP, MTCH2, MTFP1, MTHFD1, MTHFD1L, MTHFD2, MTRFR, MXRA7, MYBL2, MYC,
MYH9, MYO19, MYOF, NAA25, NABP2, NAT10, NCAPD2, NCAPD3, NCAPG, NCAPG2, NCAPH, NCS1, NDC1, NDC80, NECTIN1, NECTIN3, NEDD9, NEIL3, NEMP1, NES, NETO2, NF2, NFE2L3, NFIB, NHERF2,
NIBAN2, NIPA1, NKRF, NKX2-5, NLE1, NME1, NOB1, NOL6, NOL9, NOLC1, NOM1, NOP14, NOP16, NOP2, NOP56, NOP58, NPM3, NPR2, NR2C2AP, NRGN, NRM, NRP1, NSD2, NSUN2, NT5DC2,
NT5E, NUDT1, NUF2, NUP153, NUP155, NUP160, NUP188, NUP205, NUP58, NUP85, NUP98, NUSAP1, OIP5, OPN3, OPRD1, ORAI2, OSBPL3, OSMR, OXCT1, P2RY1, PA2G4, PACSIN3, PAICS, PAK1IP1, PAQR5,
PARP12, PARP2, PARP4, PAWR, PAXIP1, PBK, PCDH18, PCGF6, PCID2, PCNA, PDAP1, PDCD11, PDCD2, PDE1C, PDE4B, PDGFA, PDXP, PEG10, PERP, PES1, PFDN2, PFKFB4, PFKP, PGAM5, PHF19,
PHLDA2, PIGW, PITPNB, PITRM1, PKMYT1, PLCE1, PLK1, PLK4, PLP2, PLPP4, PMAIP1, PMEPA1, POC1B, PODXL, POFUT1, POLA1, POLA2, POLD3, POLE, POLR1B, POLR1D, POLR1E, POLR1G, POLR3K, POP7,
PORCN, POU3F2, PPA1, PPAN-P2RY11, PPIF, PPIH, PPIL1, PPM1E, PPM1G, PPP2R1B, PPP2R2A, PPY, PRC1, PRELID1, PRIM1, PRKCA, PRMT1, PRMT5, PRMT6, PRPF38B, PRPF4, PRPS1L1, PRSS12, PSMC3, PSMC3IP,
PSMD13, PSMD3, PSMG3, PSPH, PSRC1, PTDSS1, PTGFR, PTPMT1, PTPN2, PTPRF, PTPRK, PUM3, PUS7, PUSL1, PVR, PWP2, QNG1, QSER1, QSOX2, R3HDM1, RAB31, RAB33B, RAC2, RACGAP1, RAD51,
RAD54B, RAD54L, RAI1, RAN, RANBP1, RANGAP1, RAPH1, RASIP1, RASL10B, RASSF1, RBBP8, RBM15, RBM17, RBM20, RBM28, RCAN1, RCC1, RCL1, RCN1, RFC2, RFC4, RFC5, RFFL, RFT1, RFWD3,
RHPN2, RIN2, RNASE7, RNASEH2B, RNF128, RNF182, RNF41, RPA3, RPGR, RPIA, RPL39L, RPL7L1, RPP14, RPP25, RPP40, RPS14, RPS6KA1, RPSA, RRAD, RRM1, RRM2, RRP12, RRP1B, RRP7A, RRP9,
RRS1, RTKN2, RUNX1, RUNX2, RUVBL1, S100A3, S100A4, S100A6, SAAL1, SACK1G, SACS, SAMD1, SAPCD2, SART1, SART3, SCRN1, SCUBE1, SDK1, SEC14L2, SEC14L3, SEH1L, SEPHS1, SERPINA2, SERTAD4, SETD2,
SH2B3, SH2D4A, SHMT1, SINHCAF, SLC12A8, SLC19A1, SLC1A3, SLC20A1, SLC22A23, SLC25A10, SLC25A15, SLC25A19, SLC25A21, SLC25A33, SLC25A37, SLC2A1, SLC35C1, SLC35D4, SLC35F1, SLC35F2, SLC36A4, SLC39A14, SLC39A8, SLC43A3, SLC5A3,
SLC7A1, SLC7A11, SLC9B2, SLFN12, SMAD3, SMC1A, SMC4, SMURF1, SNAI1, SNRNP40, SNRPA1, SNRPB, SNRPF, SORD, SOX2, SPAG5, SPATA13, SPECC1L, SPOCK1, SPRED2, SPRY2, SRD5A1, SRI, SRPK1, SRPX2,
SRRD, SRSF1, SRSF2, SRXN1, SSBP1, SSNA1, SSRP1, STARD13, STC2, STEAP3, STOML2, STT3A, STX1A, SULF2, SUPT16H, SURF6, SUV39H1, SYBU, SYNCRIP, SYNJ2, SYTL5, TACC3, TADA2A, TAF15, TAF5,
TARS1, TASOR2, TBC1D4, TBC1D8, TCF7, TCF7L2, TCOF1, TCP1, TDP1, TEAD4, TEDC1, TENM3, TENT4A, TFDP1, TFPI2, THOC3, THOC5, THOP1, TIMCC, TLCD1, TLCD3A, TLR4, TM4SF1, TMBIM6, TMEM106C,
TMEM242, TMEM243, TMEM244, TMX2, TNFRSF12A, TNFRSF19, TNFRSF1B, TNNC1, TOMM40, TOP2A, TOR3A, TP53RK, TPX2, TRAM2, TRAPPC4, TRDMT1, TRERF1, TRIB3, TRIM16, TRIP13, TRPS1, TSPAN5, TSR1, TTC13, TTC17,
TTF2, TTK, TTL, TTLL12, TUBA1B, TUBA1C, TUBB, TUBB4B, TUBG1, TUBGCP3, TUSC3, TWNK, TXN2, TXNDC5, TYMS, U2AF1, UAP1, UBASH3B, UBE2C, UBE2J2, UBE2L3, UBE2M, UBE2S, UBE2T, UCHL3,
UCK2, UGT8, UHRF1, UNC119B, UNG, UQCC2, URB2, USP13, USP6NL, UTP14A, UTP20, UTP4, UTP6, VARS1, VAV2, VDR, VRK1, VSX1, WDR4, WDR5, WDR62, WDR74, WDR77, WEE1, WIPF1,
WNT10B, XPO5, XPOT, XRCC2, XTBD1, YDJC, YWHAH, ZBTB12, ZC3HAV1, ZDHHC14, ZDHHC5, ZFHX4, ZIC2, ZMYND19, ZNF202, ZNF365, ZNF521, ZNF860, ZP4, ZW10, ZWILCH, ZWINT

Study: GSE213588
